# CRCGN009_HEPG2_24H:F07

Organism: Homo sapiens
Source: Harmonizome dataset Carcinogenome Chemical Perturbation Carcinogenicity Signatures
Set type: small molecule perturbation
Association: gene-small molecule perturbation associations by differential expression of gene following small molecule perturbation
Measurement: gene expression by L1000 assay

DMSO perturbation at 24 h in HEPG2 (Carcinogenome)

Increased expression (50):
E2F2, INPP4B, SNAP25, MAP7, PEX11A, CHMP6, LPAR2, STK10, RPL39L, BACE2, PAF1, MYLK, ABHD6, TIAM1, MEF2C, EPN2, STIMATE, NUDT9, AGL, CHEK2, SNCB, SRC, JADE2, NENF, SYN1,
TBPL1, NUP133, PPARG, CCNF, GABRA1, CNTN1, LSR, MAFF, PNKP, MYL1, PCMT1, MCUR1, GSTZ1, PPFIA4, KCNK1, ASIC2, CDK4, BRINP2, ACTA1, NSG2, SLC17A7, TUBB4A, NFATC4, GNG12, ATP1A3

Decreased expression (35):
HERPUD1, GNAS, DHRS7, OXA1L, IDH1, TSEN2, CPSF4, CDC20, CASP7, GOLT1B, ISOC1, ERBB2, TARBP1, HMGCS1, CNDP2, CSK, TLCD3A, DNTTIP2, NRIP1, GPR88, CDKN1B, RNF130, ATP5F1D, SF3A3, CPLANE1,
SRPRA, NDUFB11, CS, SLC35F2, SH3BGRL3, ARCN1, CHEK1, TNFRSF1A, PEG10, SLC2A10
